Gene set: CPD003 PC3 6H-nadolol-10.0
Species: Homo sapiens
Database: Enrichr library LINCS L1000 Chem Pert
Set type: genes differentially expressed after treatment with a drug or compound
Resource: https://clue.io/

Up-regulated or higher (34):
- GATA3 (GATA binding protein 3)
- BEX4 (brain expressed X-linked 4)
- CAPRIN1 (cell cycle associated protein 1)
- CASKIN2 (CASK interacting protein 2)
- SMARCA4 (SWI/SNF related BAF chromatin remodeling complex subunit ATPase 4)
- AMT (aminomethyltransferase)
- ACTL7B (actin like 7B)
- NREP (neuronal regeneration related protein)
- C2 (complement C2)
- EPHB2 (EPH receptor B2)
- C10orf95 (chromosome 10 open reading frame 95)
- DICER1 (dicer 1, ribonuclease III)
- HNRNPL (heterogeneous nuclear ribonucleoprotein L)
- FAM163A (family with sequence similarity 163 member A)
- NALF2 (NALCN channel auxiliary factor 2)
- MAPK13 (mitogen-activated protein kinase 13)
- ATP6V1E1 (ATPase H+ transporting V1 subunit E1)
- CCL18 (C-C motif chemokine ligand 18)
- GAR1 (GAR1 ribonucleoprotein)
- CIB2 (calcium and integrin binding family member 2)
- CAPNS1 (calpain small subunit 1)
- FCAR (Fc alpha receptor)
- AKR1C1 (aldo-keto reductase family 1 member C1)
- SLC25A16 (solute carrier family 25 member 16)
- BBS4 (Bardet-Biedl syndrome 4)
- IGF2R (insulin like growth factor 2 receptor)
- ASMT (acetylserotonin O-methyltransferase)
- CDHR1 (cadherin related family member 1)
- PPP2R3C (protein phosphatase 2 regulatory subunit B''gamma)
- GOLPH3L (golgi phosphoprotein 3 like)
- EPB41L2 (erythrocyte membrane protein band 4.1 like 2)
- AMZ2 (archaelysin family metallopeptidase 2)
- ATP8B3 (ATPase phospholipid transporting 8B3)
- ATP6V0A2 (ATPase H+ transporting V0 subunit a2)

Down-regulated or lower (48):
NPTN, HAVCR1, PSORS1C2, TCTA, MEAK7, ACLY, FBXO9, PRKCI, ARHGAP35, COPS8, MAPRE3, DTNA, PPP1CA, ATP2B1, NTRK2, NCR3, BAD, MTMR7, TBC1D1, ATP6V0A1, MT1G, DOCK9, GPC4, PRAMEF11, NPR2,
EN1, IPO9, SHTN1, PIGF, CACNA1I, LPCAT4, TM4SF1, NRXN2, ANK2, MAP2K2, DDX31, PAICS, CRTAP, ARHGAP33, IFT81, TBC1D9B, ACTL7A, NBR1, KCNK5, BIRC3, MEIS3P1, IFNA14, ITGB5
